Organism: Homo sapiens
Source: ChEA3 benchmark signatures
Content: genes that go down after a single transcription factor is knocked out, knocked down or overexpressed (GEO study)

Genes (264):
BBX, MEX3C, CREB1, DIABLO, VPS37B, IVD, H2AC6, TCF4, ZFAND1, CCNY, ZFX, ESRRA, MZB1, ARFIP1, IFNAR2, TMEM243, COA7, CCNB1, RCC1, NOP58, ZFP36L1, RHOT1, RNF113A, SS18, NPIPB5,
RPP38, YWHAE, RNY5, MAP1LC3B, SNX25, ME3, ZNF654, EIF2AK3, BTG3, GADD45B, SNRPD3, PYCR2, ZNF417, CCDC59, LIAS, CHAC2, ASNS, HNRNPA2B1, TGIF2, AICDA, SF3B3, CAMK2G, PSORS1C1, AMMECR1, KDM2A,
SMIM13, RNF157, TSLIG3C, AMDHD2, UGCG, KCNH6, CYLD, AR, SNX10, RO60, NAAA, TARBP2, AVEN, PRPF40A, CEL, SAP30, PSMB1, HADH, TMED4, OSTC, SLX4IP, MDH2, WAPL, WWOX, CITED2,
ADD1, SLC35D4, FBXW5, DPM1, SNHG1, TOX4, RTCA, RPS6KA3, RBM7, CUTALP, ARCN1, MRPL19, COG3, EPC1, EOMES, RTL6, MAPRE2, RNF135, SLAMF7, DPH5, MTM1, ADI1, TSLIG3A, ZRANB1, GPCPD1,
TXNDC5, ZNF148, ZNF766, AIFM1, MET, GSX2, EP300, FKBP3, LSG1, MYC, RUNX3, HAUS2, USP1, FOXO4, RNF34, IFRD2, CREBRF, UPF3A, GLRX2, CTU1, DENND4C, OSTCP2, NUFIP2, AFMID, NELFA,
BDH1, DENR, ATF1, RYBP, OGDH, CAMKK2, DTWD2, FBXO21, H1-2, RSRP1, ARL14EP, CCNI, BLOC1S6, HNRNPK, NMI, MTDH, RBM43, IRF5, CDV3, CFAP20, NCOA3, OAZ1, CCDC69, LMO4, IKZF2,
TMX4, BTG2, PTGES3L-AARSD1, KLHL2, PRKCH, DDX27, PPIB, CHRM3, DANCR, GRPEL2, H4C8, COPS7A, PLIN5, SRRD, CDK14, YY1, NME2, LPGAT1, CHAF1B, PUS7L, H2AC20, CNST, ASB16, ZNF681, POLE,
TPI1, PPP2R3C, CLCC1, ZNF691, TPT1, ZNF212, H2BC8, MMADHC, MBNL1, EIF4H, GSDMA, GTPBP10, EVI5, SUB1, SNN, RNASEH2B, SAMSN1, SYNJ2BP, ZMYND11, SNORA24, CERT1, DOCK6, MCF2L2, RAB11FIP1, EIF3B,
SEC22B, SKA3, FBRSL1, KHDRBS1, EMC9, TATDN1, HOOK1, FICD, RAB1A, CDK17, ZMAT3, HSD17B7P2, WDR4, ATF5, GDPD1, KCTD20, DNAAF2, MXD4, CTBS, TNRC6B, NTMT1, ZNF3, TXN2, XPNPEP3, HOXC4,
KBTBD2, ABCB7, FRMD6, SUPT7L, SNORA3B, IRF4, CDC42SE2, ATXN1, HSD17B7, RHOQ, ORMDL3, HSD17B11, CBFA2T2, FOXK1, MEF2C, ETF1, SNORD17, ZBP1, YTHDC1, TRAPPC8, GRB2, SPTLC1, GMEB1, ATP5PD, RASSF6,
HDHD2, KAZALD1, FRS3, DDX56, ZFP36L2, PLPP5, ZFP91, LSM3, ITGAE, EZH2, CREB3, CAPZB, GET1, H2BC12

Experiment: IRF5 KD HUMAN GSE50588 CREEDSID GENE 2801 DOWN
